# CPC013 MCF7 6H-BRD-K23657553-10.0

Organism: Homo sapiens
Source: Enrichr library LINCS L1000 Chem Pert
Set type: genes differentially expressed after treatment with a drug or compound
Resource: https://clue.io/

Up-regulated or higher (23):
- ADH5 (alcohol dehydrogenase 5 (class III), chi polypeptide)
- ARID4B (AT-rich interaction domain 4B)
- BATF (basic leucine zipper ATF-like transcription factor)
- CDC20 (cell division cycle 20)
- CENPQ (centromere protein Q)
- CLPX (caseinolytic mitochondrial matrix peptidase chaperone subunit X)
- CNPPD1 (cyclin Pas1/PHO80 domain containing 1)
- CR2 (complement C3d receptor 2)
- CRY2 (cryptochrome circadian regulator 2)
- DSG2 (desmoglein 2)
- DTNB (dystrobrevin beta)
- IQCH (IQ motif containing H)
- NOP14-AS1 (NOP14 antisense RNA 1)
- NPEPL1 (aminopeptidase like 1)
- PPID (peptidylprolyl isomerase D)
- PPP1R14B (protein phosphatase 1 regulatory inhibitor subunit 14B)
- PRX (periaxin)
- PTPN13 (protein tyrosine phosphatase non-receptor type 13)
- REEP4 (receptor accessory protein 4)
- RPA1 (replication protein A1)
- RREB1 (ras responsive element binding protein 1)
- SOX11 (SRY-box transcription factor 11)
- ZFAND5 (zinc finger AN1-type containing 5)

Down-regulated or lower (10):
ARHGAP25, ASGR2, ASIC2, BEND5, BIRC3, CALY, CDH6, DECR2, LHX1, RAB11B
